# Vitamin K4_SW 900

Organism: Homo sapiens
Source: Harmonizome dataset Tahoe Therapeutics Tahoe 100M Perturbation Atlas
Set type: drug perturbation
Association: gene-drug perturbation associations by differential expression of gene following drug perturbation
Measurement: gene expression by RNA-seq

Vitamin K4 perturbation in SW 900 cell line (Tahoe Therapeutics)

Increased expression (100):
- CYP1B1 (cytochrome P450 family 1 subfamily B member 1)
- NRG1 (neuregulin 1)
- PTGS2 (prostaglandin-endoperoxide synthase 2)
- SOS1 (SOS Ras/Rac guanine nucleotide exchange factor 1)
- AHRR (aryl hydrocarbon receptor repressor)
- GLIS3 (GLIS family zinc finger 3)
- TMEM156 (transmembrane protein 156)
- VEGFA (vascular endothelial growth factor A)
- RUNX2 (RUNX family transcription factor 2)
- NTN4 (netrin 4)
- HIPK2 (homeodomain interacting protein kinase 2)
- EFNA5 (ephrin A5)
- CCNL1 (cyclin L1)
- SIPA1L2 (signal induced proliferation associated 1 like 2)
- BICC1 (BicC family RNA binding protein 1)
- SMOX (spermine oxidase)
- LMCD1 (LIM and cysteine rich domains 1)
- TMEM178B (transmembrane protein 178B)
- SLC44A1 (solute carrier family 44 member 1)
- SLC7A11 (solute carrier family 7 member 11)
- RBPMS (RNA binding protein, mRNA processing factor)
- AOPEP (aminopeptidase O (putative))
- BAZ2B (bromodomain adjacent to zinc finger domain 2B)
- STC2 (stanniocalcin 2)
- FAM20C (FAM20C golgi associated secretory pathway kinase)
- RDH10 (retinol dehydrogenase 10)
- SSH1 (slingshot protein phosphatase 1)
- LRP5 (LDL receptor related protein 5)
- MB21D2 (Mab-21 domain containing 2)
- CARD16 (caspase recruitment domain family member 16)
- PLA2G4A (phospholipase A2 group IVA)
- CPEB4 (cytoplasmic polyadenylation element binding protein 4)
- MTUS1 (microtubule associated scaffold protein 1)
- PCBP3 (poly(rC) binding protein 3)
- OSMR (oncostatin M receptor)
- IL1R1 (interleukin 1 receptor type 1)
- CCNJL (cyclin J like)
- SNTB1 (syntrophin beta 1)
- MCEE (methylmalonyl-CoA epimerase)
- PDE7B (phosphodiesterase 7B)
- GLCCI1 (glucocorticoid induced 1)
- NKD2 (NKD inhibitor of Wnt signaling pathway 2)
- NPAS2 (neuronal PAS domain protein 2)
- KSR1 (kinase suppressor of ras 1)
- NBEA (neurobeachin)
- YLPM1 (YLP motif containing 1)
- SCFD2 (sec1 family domain containing 2)
- HECW2 (HECT, C2 and WW domain containing E3 ubiquitin protein ligase 2)
- SIPA1L1 (signal induced proliferation associated 1 like 1)
- ABCA1 (ATP binding cassette subfamily A member 1)
- TMED2 (transmembrane p24 trafficking protein 2)
- DNAH5 (dynein axonemal heavy chain 5)
- PPARA (peroxisome proliferator activated receptor alpha)
- CAB39 (calcium binding protein 39)
- FOSL2 (FOS like 2, AP-1 transcription factor subunit)
- PNN (pinin, desmosome associated protein)
- TTC3 (tetratricopeptide repeat domain 3)
- ZNF26 (zinc finger protein 26)
- CEP250 (centrosomal protein 250)
- FMN1 (formin 1)
- ZNF721 (zinc finger protein 721)
- JARID2 (jumonji and AT-rich interaction domain containing 2)
- RALGAPA1 (Ral GTPase activating protein catalytic subunit alpha 1)
- PXK (PX domain containing serine/threonine kinase like)
- MEIS1 (Meis homeobox 1)
- PBX1 (PBX homeobox 1)
- ZNF655 (zinc finger protein 655)
- PTPN4 (protein tyrosine phosphatase non-receptor type 4)
- ARFIP1 (ARF interacting protein 1)
- EPB41L3 (erythrocyte membrane protein band 4.1 like 3)
- TIPARP (TCDD inducible poly(ADP-ribose) polymerase)
- ZNF780B (zinc finger protein 780B)
- PCNX1 (pecanex 1)
- CRACR2A (calcium release activated channel regulator 2A)
- CD99L2 (CD99 molecule like 2)
- ZDHHC5 (zDHHC palmitoyltransferase 5)
- BBS9 (Bardet-Biedl syndrome 9)
- CSGALNACT1 (chondroitin sulfate N-acetylgalactosaminyltransferase 1)
- ARIH2 (ariadne RBR E3 ubiquitin protein ligase 2)
- ADGRE2 (adhesion G protein-coupled receptor E2)
- CACNG8 (calcium voltage-gated channel auxiliary subunit gamma 8)
- CD38 (CD38 molecule)
- ALS2 (alsin Rho guanine nucleotide exchange factor ALS2)
- PTEN (phosphatase and tensin homolog)
- THBD (thrombomodulin)
- HS6ST3 (heparan sulfate 6-O-sulfotransferase 3)
- LRP6 (LDL receptor related protein 6)
- DPYD (dihydropyrimidine dehydrogenase)
- GOSR2 (golgi SNAP receptor complex member 2)
- KIAA0232 (KIAA0232)
- MNT (MAX network transcriptional repressor)
- CEMIP2 (cell migration inducing hyaluronidase 2)
- SLC38A6 (solute carrier family 38 member 6)
- FAM120B (family with sequence similarity 120 member B)
- RIPK1 (receptor interacting serine/threonine kinase 1)
- DMTF1 (cyclin D binding myb like transcription factor 1)
- EXT1 (exostosin glycosyltransferase 1)
- COG6 (component of oligomeric golgi complex 6)
- FNBP4 (formin binding protein 4)
- SLC7A2 (solute carrier family 7 member 2)

Decreased expression (100):
- GAPDH (glyceraldehyde-3-phosphate dehydrogenase)
- HSP90B1 (heat shock protein 90 beta family member 1)
- HSPA5 (heat shock protein family A (Hsp70) member 5)
- PTMA (prothymosin alpha)
- FN1 (fibronectin 1)
- MT2A (metallothionein 2A)
- VIM (vimentin)
- NAMPT (nicotinamide phosphoribosyltransferase)
- UBC (ubiquitin C)
- NDRG1 (N-myc downstream regulated 1)
- CANX (calnexin)
- TMSB10 (thymosin beta 10)
- ASPH (aspartate beta-hydroxylase)
- CXCL8 (C-X-C motif chemokine ligand 8)
- S100A6 (S100 calcium binding protein A6)
- RPS27A (ribosomal protein S27a)
- ENO1 (enolase 1)
- NPM1 (nucleophosmin 1)
- TXNIP (thioredoxin interacting protein)
- ERO1A (endoplasmic reticulum oxidoreductase 1 alpha)
- HSP90AB1 (heat shock protein 90 alpha family class B member 1)
- RBPJ (recombination signal binding protein for immunoglobulin kappa J region)
- PKM (pyruvate kinase M1/2)
- P4HB (prolyl 4-hydroxylase subunit beta)
- LMNA (lamin A/C)
- HLA-B (major histocompatibility complex, class I, B)
- PABPC1 (poly(A) binding protein cytoplasmic 1)
- PLOD2 (procollagen-lysine,2-oxoglutarate 5-dioxygenase 2)
- B2M (beta-2-microglobulin)
- S100A10 (S100 calcium binding protein A10)
- ARL6IP1 (ARL6 interacting reticulophagy regulator 1)
- ITGA2 (integrin subunit alpha 2)
- NAP1L1 (nucleosome assembly protein 1 like 1)
- HSP90AA1 (heat shock protein 90 alpha family class A member 1)
- RACK1 (receptor for activated C kinase 1)
- NUCKS1 (nuclear casein kinase and cyclin dependent kinase substrate 1)
- ELL2 (elongation factor for RNA polymerase II 2)
- CALU (calumenin)
- P4HA1 (prolyl 4-hydroxylase subunit alpha 1)
- FNDC3B (fibronectin type III domain containing 3B)
- RPS12 (ribosomal protein S12)
- AHR (aryl hydrocarbon receptor)
- CALR (calreticulin)
- RPL23 (ribosomal protein L23)
- TRIO (trio Rho guanine nucleotide exchange factor)
- RPL26 (ribosomal protein L26)
- RPL9 (ribosomal protein L9)
- IER3 (immediate early response 3)
- SPAG9 (sperm associated antigen 9)
- ZNF292 (zinc finger protein 292)
- LOC112694756 (uncharaterized LOC112694756)
- CTNNB1 (catenin beta 1)
- SFTPA2 (surfactant protein A2)
- RPS3 (ribosomal protein S3)
- ZSWIM6 (zinc finger SWIM-type containing 6)
- HILPDA (hypoxia inducible lipid droplet associated)
- PGK1 (phosphoglycerate kinase 1)
- HNRNPU (heterogeneous nuclear ribonucleoprotein U)
- GBE1 (1,4-alpha-glucan branching enzyme 1)
- APLP2 (amyloid beta precursor like protein 2)
- ATP2B1 (ATPase plasma membrane Ca2+ transporting 1)
- SMAD3 (SMAD family member 3)
- PHLDA1 (pleckstrin homology like domain family A member 1)
- MKI67 (marker of proliferation Ki-67)
- PCBP2 (poly(rC) binding protein 2)
- SQSTM1 (sequestosome 1)
- EMP1 (epithelial membrane protein 1)
- EIF4A1 (eukaryotic translation initiation factor 4A1)
- RPL31 (ribosomal protein L31)
- EEF2 (eukaryotic translation elongation factor 2)
- RPLP1 (ribosomal protein lateral stalk subunit P1)
- TPT1 (tumor protein, translationally-controlled 1)
- CENPF (centromere protein F)
- AHNAK (AHNAK nucleoprotein)
- SPTBN1 (spectrin beta, non-erythrocytic 1)
- RPS6 (ribosomal protein S6)
- RPL37A (ribosomal protein L37a)
- YWHAZ (tyrosine 3-monooxygenase/tryptophan 5-monooxygenase activation protein zeta)
- KMT2E (lysine methyltransferase 2E (inactive))
- GNAS (GNAS complex locus)
- ATP1B1 (ATPase Na+/K+ transporting subunit beta 1)
- HMGA1 (high mobility group AT-hook 1)
- TFG (trafficking from ER to golgi regulator)
- TPI1 (triosephosphate isomerase 1)
- ABL2 (ABL proto-oncogene 2, non-receptor tyrosine kinase)
- ACTN4 (actinin alpha 4)
- RPS5 (ribosomal protein S5)
- KCNMA1 (potassium calcium-activated channel subfamily M alpha 1)
- TMSB4X (thymosin beta 4 X-linked)
- RPL12 (ribosomal protein L12)
- SUCO (SUN domain containing ossification factor)
- MYH9 (myosin heavy chain 9)
- PRRC2C (proline rich coiled-coil 2C)
- FTL (ferritin light chain)
- EZR (ezrin)
- SEPTIN7 (septin 7)
- RPS19 (ribosomal protein S19)
- RPS29 (ribosomal protein S29)
- KDM3A (lysine demethylase 3A)
- RHEB (Ras homolog, mTORC1 binding)
